CAMKK1
Homo sapiens, Harmonizome dataset LINCS L1000 CMAP CRISPR Knockout Consensus Signatures

calcium/calmodulin-dependent protein kinase kinase 1, alpha. The product of this gene belongs to the Serine/Threonine protein kinase family, and to the Ca(2+)/calmodulin-dependent protein kinase subfamily. This protein plays a role in the calcium/calmodulin-dependent (CaM) kinase cascade. Three transcript variants encoding two distinct isoforms have been identified for this gene. [provided by RefSeq, Jul 2008] (NCBI Entrez Gene Database, 84254)

Link: https://ncbi.nlm.nih.gov/gene/84254
Set type: gene perturbation
Association: gene-gene associations by differential expression of gene A following perturbation of gene B
Measurement: gene expression by L1000 assay

Increased expression (249):
CP, OLFML2A, HSPA1A, SSBP2, SPRED2, PPP1R15A, FOSL2, TIMM22, WT1, COPS7A, MUC16, EGR1, LYPD1, MAFB, RGCC, MEIS1, DOK5, ASS1, MAGEA3, CD163, PEG10, SERPINB2, ZBED2, MVP, CLDN10,
PNMA2, TNNT1, RFTN1, SELENOP, CCDC88A, SIK1, PDGFC, DNAJB2, OXTR, SERPINB8, PDZD2, MAGEA12, EMX2, FBXO11, WASL, PKM, DEPP1, KLF6, IFI27, WDR7, IFIT1, GAB2, AHNAK2, BBOX1, TNFSF10,
COL11A1, XPO7, CD14, LRRC17, FAM110B, GDI2, FGG, ERBB3, EYA2, BCAT1, KRT7, CCL20, AQP3, CDH6, DNM3, CDKN1A, RRAD, HSP90AA1, ARPP19, FTH1, H2AC6, TNS3, PLAUR, BTG2, MCL1,
PMP2, HOMER1, CNPY3, IFI44L, BCL3, MSLN, RTN2, RELB, TNFRSF10B, DNAJB9, UCP2, AGPS, SERPINH1, DST, ATP6V1B1, FZD3, DEFB1, SPON1, DTNA, ENPEP, ATF3, CLSTN2, NARS1, HMOX1, PLAT,
FIS1, C1QB, GLDC, PLK2, CXCL8, FGB, FRY, VAPA, GPR88, KCNN3, AKR1D1, HP, CRP, CFB, CD9, TLN1, PUM3, PPP2R2B, MPPED2, SLC66A2, ENO2, IST1, AMPH, HSPA6, KLK11,
SLC2A3, ALDH8A1, INHBA, SERPING1, BCAT2, PHACTR1, XIC, PIPOX, PER1, P4HA2, DDX11, HOXD3, MAN2A1, TMEM176B, MLF2, PFKFB3, TEAD4, TPM4, SERPINA1, SLPI, YME1L1, ZMAT3, UGT2B4, NCF2, GNAS,
TENM4, ZNF281, HMGCS1, SKIL, INHBE, LAPTM4B, SERPINA3, CYP7A1, FERRY3, AICDA, LIMK2, SPATS2L, AKAP9, ZYX, SH3BP4, RGS2, CHIC2, MAGEA4, YTHDF1, GPRC5A, CLCN4, PLCE1, ATP6V1C1, FOXD1, MAGEA1,
AKR1C2, TMOD1, DDX21, MAFF, SLC12A8, ARHGEF3, DNM1L, THBS2, PMAIP1, GBA1LP, MT1M, EIF5, FLRT3, ETNPPL, IGF2BP3, VSIG4, TUBB2B, IGF1R, SHROOM2, SGCE, NCOR2, DCTN6, ABCG2, SCG5, HSPH1,
HSPB1, CDC37L1, GADD45A, ANKRD28, MPHOSPH6, ITM2C, CAPRIN2, FMO3, PEA15, CRYAB, MAPRE1, RRP12, BAG2, TYMP, FOXG1, MIR22HG, ASAP2, SYT11, KLF9, KLHL41, PTHLH, COL5A1, IL32, PCDH17, IL1RAP,
FRS2, PSEN1, TNNC1, THBS1, MOSPD1, APOLD1, ABCA1, ITPKC, DNAJC6, PLK3, LZTS1, GALNT14, MEF2A, PIEZO2, TNFRSF1A, SLC30A1, PTTG1IP, ANOS1, FBN2, CBS, NPAS3, ANPEP, FAM107A, NPC1

Decreased expression (249):
CHAC1, FABP4, CEACAM5, MAP7, HPGD, SERPINB5, MMP12, LTF, BMP4, SFRP1, FRZB, TFF1, FABP5, LYZ, TARP, CFD, AZGP1, NTS, ACTG2, NFATC3, PLA2G2A, LSM5, CSTA, SRC, APOD,
FSTL1, TOB1, LY75, CCL19, ID1, TLE4, TFF3, MYH11, TMEM158, ADH1B, CPA3, CRYBG1, OLFM4, SERPINE2, CHRDL1, ADIRF, FHL1, DKK1, DNAJA3, CXCL12, CSGALNACT1, PPARG, HOXC6, CXCL14, G0S2,
CEBPA, AMH, SLC5A6, METRN, HOPX, WFDC1, GLB1L2, MYBL1, FZD6, SRPX, ITGA8, PCP4, ZBTB20, ADD3, DCXR, GPX2, MALL, PLPP3, ADIPOQ, PRDX2, TBX3, IKZF1, TMPRSS2, CD200, NTRK2,
CDS1, TPSAB1, IL13RA2, NME4, PPA2, DMBT1, LYN, TMC5, HIRA, MAD2L1, LTB, LMNB1, SLC37A4, PLIN1, HS2ST1, ACAT2, IL7R, BCL11A, GUCY1A1, FAM111A, ABCA8, TPD52L1, DPYSL3, NDNF, JCHAIN,
MGP, ID4, ADGRG6, SPINK2, TECR, LGR5, MDFIC, MAP3K5, TSPAN8, ATP8B1, LMOD1, PROM1, SCD, PDGFRA, LGALS13, AOC3, ARNT2, SDC1, ACSL5, RPS4Y1, SLAMF7, NAAA, PDIA3, GPA33, MSANTD2,
OAT, ACSM3, ZNF652, BNIP3, CD8A, HEPH, NCAPD3, PDIA4, RBM3, SORBS2, LGALS1, GTF2H5, ITPR3, CLDN3, MMP1, DUOX2, PTPRN2, MANSC1, CD320, ALDH3A1, HADHA, PARM1, SIM2, NDN, GNG12,
ISYNA1, MMP7, DSG3, RARRES1, CARHSP1, PRSS3, PHACTR2, NPEPL1, LXN, REG1A, MYOC, APLP2, ICMT, PTGER4, SH3BGRL, NQO2, AKAP8, INSIG1, CST7, CAV1, STT3A, MS4A1, NUP43, HS3ST1, KLK3,
GRHL2, STEAP1, PPP3CA, HBB, PTCH1, DHCR7, ATP10B, ABHD10, RDH11, RELN, UBB, REG3A, PLN, AGR2, SPOCK1, PRKCB, RWDD1, CRABP1, NSMCE4A, GET1, TSPYL1, FLNA, ALDH9A1, TP63, STK39,
RNASE6, SOD3, ZDHHC11, AKAP7, THYN1, MLPH, C7, CD52, UNG, HLA-DOB, EXPH5, ELANE, TSPYL5, METTL9, SLC26A2, HMOX2, CNN1, CD48, TMEM109, KYAT3, POLR2D, SEPTIN10, RASA4, PPFIBP2, PDE4D,
CD36, GABRP, GSTM3, ZNF264, AMIGO2, LBR, FERMT1, ISOC1, ELAPOR1, EPB41L4B, PRKAR2B, ITGB7, GTPBP8, KRT15, COL1A2, SDF4, SHMT1, QPCT, POLR3K, TCF7, PCDH9, CD6, HLTF, SRGN
